# LJP009 HT29 24H-GDC-0879-3.33

Organism: Homo sapiens
Source: Enrichr library LINCS L1000 Chem Pert
Set type: genes differentially expressed after treatment with a drug or compound
Resource: https://clue.io/

Up-regulated or higher (33):
SLC26A2 SLC3A1 CP IGFBP7 MICALL1 IGL MAOA IFI6 IFITM1 PVALB AMACR KDELR3 SOX4 CAT H4C3 ISG15 MAF IGKV4-1 IGHM IFI27 DEFB1 SESN1 SPP1 BIK PRKCZ
BLNK SHROOM2 FAS IGHD TRPM4 CLDN1 HSD17B11 CARMIL1

Down-regulated or lower (40):
ADAMTS5, ADGRL2, AK4, AREG, ATP1A2, AZGP1, BCAT1, CCT6A, CDC42EP4, CPE, CXCL12, DUSP6, ELOVL5, EMP1, FOSL1, HBEGF, HMGB2, IFRD2, JMJD6, LIMCH1, MEIS2, MYBPC1, NFIB, NIBAN1, ODC1,
PDE4B, PHLDA1, PHLDA2, PLIN2, PRKCH, PSIP1, RBP1, SCGB1D2, SCGB2A2, SOX9, STC1, TFPI2, TNC, TP53, ZDHHC6
